TMF1
Homo sapiens, Harmonizome dataset LINCS L1000 CMAP CRISPR Knockout Consensus Signatures

TATA element modulatory factor 1.  (NCBI Entrez Gene Database, 7110)

Link: https://ncbi.nlm.nih.gov/gene/7110
Set type: gene perturbation
Association: gene-gene associations by differential expression of gene A following perturbation of gene B
Measurement: gene expression by L1000 assay

Increased expression (250):
S100A8, S100A9, CSTA, DNAJA3, BASP1, CXCL13, CA2, CA12, MS4A1, PAX5, SLC38A1, SNX11, KRT6A, CITED2, CXCL9, ITPR1, ARNT2, KRT6B, MXI1, ADAMDEC1, ZDHHC6, GRB7, SPRR1B, PLEK, MARCKS,
HSPA4, NVL, CDK14, PRKAR2B, PIK3CA, CLCA2, IL7R, POU2AF1, ROBO1, CST7, CXADR, SGK1, MMP9, S100A2, SHC1, PPP1R3C, SH3BGRL, SLC16A1, BTG1, CLC, SERPINE2, GPNMB, RC3H2, PRG2, LYST,
BLNK, TPD52L1, RND3, CANX, SLC39A8, CXCL10, CCNG2, RAD23B, SFN, CDKN1A, GJA1, PERP, LAMP3, MNDA, CD19, UXT, GLOD4, SPINK5, SPRR1A, LOX, IL6ST, BTG3, SAT1, SLC2A1, SLC38A2,
PTP4A1, TGM2, LYPD3, BCL11A, STOM, BFAR, EZR, ADM, PTPRF, MPO, CHI3L1, RHCG, NAV2, TOX3, MS4A3, CHN1, ELANE, FTH1, QSOX1, CTNND1, H2BC5, EAF2, FSCN1, CCR7, ATXN10,
PTPRO, RAB9A, S100A12, TIMM22, BCL2A1, ID1, TP63, DEFA4, FAM162A, CCL17, CAMK2N1, CCL19, ARG1, HMGCS2, CARMIL1, DNAJA1, MAP2K1, AKAP9, GADD45A, CELSR1, MMP12, KRT16, ZMAT3, BANK1, SCARB2,
NETO2, DUSP1, KRT13, AIM2, RGS13, HDHD5, JCHAIN, SYT17, TBC1D9, TXNL4B, SLC25A46, SERPINB2, GPX1, SLC35D1, CD79A, DNAJB9, GNPTAB, GARS1, MET, FOXD1, PEA15, KRT14, SKAP2, COG7, PLK2,
HSD11B2, DCBLD2, FXYD3, AUTS2, RNASE2, SELENOT, RALB, RUBCN, CEACAM6, ZNF281, AMMECR1, PRAME, MARF1, HCRT, SPRR3, GNAO1, CD40, FKBP4, PLOD2, MALL, STK17A, MAPK1, FAIM, CRKL, NDRG1,
ETHE1, PON2, GPR137B, TPM4, CEACAM8, CNN3, RPS6KB1, DRAM1, P2RX5, SNX13, S100A14, CTSB, CAST, SUPV3L1, SRSF1, CPA3, IDO1, NPEPPS, MID1IP1, UFM1, ALOX5AP, SLC22A5, ITFG1, MBOAT2, PI3,
ZNF580, NMD3, CD177, DENND1B, CD52, MTMR4, SMG7, SERP1, S100A7, SHOC2, PLPP3, PDCD10, NEDD4L, TWF1, TFRC, USP15, CD79B, EPAS1, COTL1, OPN3, RAB3GAP2, ABHD5, CYFIP2, ATP6V1C1, ACTR2,
IGSF3, ZNF277, CORO1C, EPHB2, NFE2L2, CTSG, ENO2, SHROOM2, SLPI, DSP, NCK1, KRT5, MSMO1, CIAO3, PRKCI, CYB5A, SCO2, CEP70, EBI3, BRD4, MREG, RHOB, LTF, GSTP1, SLBP

Decreased expression (250):
PROM1, CASP10, MGP, DLK1, PTP4A3, ASPN, SYNM, TSPAN8, MYBPC1, MMP7, GAPDH, COX7A1, FBLN5, TFF1, PEG3, SRPX, COL6A2, TAGLN, ACTA2, ADO, ISLR, LGALS1, NPY1R, PUF60, TNNC1,
BIN1, NES, THBS4, EEF1A2, RAMP1, MXRA5, EPCAM, PLAAT3, NID2, COL15A1, FMO2, EGR2, AGR2, GMDS, DPT, PIP, COL14A1, COQ8A, COL3A1, POSTN, AGT, GOLGA8H, SPARCL1, PDLIM5, KLHL41,
PLLP, CES1, MYH11, CRYAB, CXCL5, PDLIM3, GPX7, MFAP2, CCN2, ABCA8, SFRP4, KRT19, TPPP3, ACTA1, PTGIS, G0S2, IFITM1, ALDH1A1, NDN, ANO1, TMSB15A, SLC39A4, CKM, MAGED1, LGR5,
ITM2A, CSRP3, RCAN2, FRZB, FBLN2, CCND2, CX3CR1, THBS2, PLN, AZGP1, PCSK1, VTCN1, THYN1, SMC1A, NKX2-2, LMCD1, ARHGEF40, ACTG2, CHRDL1, COL1A2, SCG5, ADAMTS5, ANGPTL2, PTN, FABP7,
LACTB2, MMP3, SPARC, CRIP1, MYL2, A2M, SORBS1, CILP, IGF1, SRPX2, ICAM2, ENPP1, MX1, MYL1, DKK1, BHLHE41, PDGFRL, SLC47A1, SERPINB6, RGS5, TPM3, LAMA2, MB, BGN, JAM3,
TGFBR3, DES, TNNC2, RBPMS, ECM1, CCNA2, MFAP4, MYOT, PHYH, MYO5C, FILIP1L, SMPX, ARID4A, OGN, LAPTM4B, GABRP, RET, ATP1A2, ST14, MYH2, APOLD1, CBR3, DLG5, ALDH1A2, CLDN3,
PRDX2, LGALS4, CKMT2, PDE4DIP, MATN2, ELK3, PDZRN3, POLR2D, DCN, ZW10, OLFML2B, SCRG1, VPS72, RYR1, PLA2G2A, ELF3, TFF3, TRPS1, STEAP1, MAGED2, CAVIN3, KCTD14, APOD, TECR, ADGRG2,
GAS1, MFAP5, EFHD1, ECM2, ZBTB20, ANXA6, EIF4EBP1, ADGRG6, GPC3, TNNI1, GPX3, FGFR1, PYGM, OASL, SELENOP, MSX1, IFITM2, PNKP, VCAN, PDGFRA, SAMD4A, TNNI2, FXYD6, ABCB1, CLEC3B,
PTPRN2, PLEKHB1, TJP2, MYOZ1, OLFM4, THBS1, TAC1, TUBA1A, COL9A3, NFATC1, CASQ2, MYOZ2, FCGRT, PTK2, TNFAIP6, RNF144A, HSPB7, AQP1, SLC19A2, PDE4A, STT3A, PAMR1, MXRA8, EDNRA, SERPINF1,
DGAT1, GNAS, GIPC2, AURKB, ACTN2, CTSK, CAND2, SOBP, SYNGR3, FHL1, EEF1D, EFNA1, ADIPOQ, QKI, TIMP4, DPP4, GSTT1, LSM5, MSRB2, EFNB2, OLFML3, PIGT, CA3, CFH, CLIC5
